NR0B1 knockdown 96h A375
Homo sapiens, Enrichr library L1000 Kinase and GPCR Perturbations

Set type: genes differentially expressed after knockdown, knockout, mutation or overexpression of the named gene
Resource: https://clue.io/

Up-regulated or higher (300):
A4GALT, A4GNT, AAMP, ACKR4, ACVRL1, ADAM30, ADCY9, ADGB, AFF1, ALDOAP2, ANGPT2, ANKRD46, ANKRD53, APBA3, APOBEC2, APOBR, ARHGEF15, ARL14, ASCL3, ASIC4, ASMTL, ATXN3L, ATXN8OS, AURKB, AVPR1A,
AVPR2, BAMBI, BCL2L11, BLTP1, BPESC1, BTBD8, BTK, C5AR2, CADM3, CALU, CAPN10, CCDC57, CD180, CD93, CFAP46, CFAP68, CHD2, CHD4, CILK1, CNGB3, CNNM1, COBL, COL8A1, COPG2IT1, CREB3L2,
CSH1, CSH2, CSHL1, CSN3, CYP11B1, CYSLTR1, DAPK3, DELEC1, DENND6B, DFFA, DGKG, DIAPH3, DLGAP2, DNAJC28, DNAJC4, DNM2, DOK3, DRC11, DRD3, DSCR4, EDA, EDC4, EFNA2, EML2, ENTPD3,
EPHA5, ERC1, ERCC4, ESM1, ETV3, EXOSC5, EXT1, EYA3, FBXO40, FCGR2B, FEM1B, FETUB, FFAR3, FLAD1, FLJ11292, FN3K, FRMD4B, G6PC2, GABRA4, GABRB1, GABRG3, GARNL3, GATD3, GFM1, GHRHR,
GLYR1, GNAT2, GNB3, GOLGA8G, GP5, GPR173, GPR3, GRID2, GRIK3, GRIN2D, GRIP1, GRK2, GRM3, GUCA2B, H2BC21, H3C12, HBS1L, HCG4B, HECW1, HELZ, HES1, HIF1A, HNRNPA3P1, HOXB8, HRH4,
HTR4, HTR7, ICOSLG, IFNA8, IFNB1, IFT22, IGF2-AS, IL4R, INE1, INSRR, IQCH, JAKMIP2, KCNA1, KCNC1, KCNQ1DN, KCNV2, KIAA1661, KIR2DS3, LCOR, LILRB5, LINC00474, LINC00588, LINC00652, LINC01558, LOC100127886,
LOC100130354, LOC100505960, LOC100507164, LOC51145, LOC729164, LPL, LRRC40, LRRC41, LYRM9, LYSET, MAML3, MAP3K20, MAX, MBD1, MEF2D, MGC13053, MICOS10P1, MINDY2, MKRN3, MRPL39, MRPS11, MTCL2, MTMR10, MYO3A, MYO7B,
MYOM1, NAG18, NCAPH2, NEK9, NEUROG3, NGDN, NGRN, NOVA2, NOX3, NPHP1, NR5A2, NR6A1, NRAP, NRG1, NXPH4, OPRD1, OPRM1, OR2B6, OR2H1, OR2H2, OR2J2, OR2W1, OR7A10, OR7C1, P2RY4,
P2RY6, PACS1, PAGR1, PAPPA2, PARVA, PAX4, PBOV1, PCDH11X, PCDHA6, PCDHB8, PDE5A, PDPR, PEX5L, PGAP6, PLA2R1, PLVAP, POU3F4, PPBPP2, PPP2R3B, PRDM5, PRL, PRMT5, PRO2964, PSG11, PSG3,
PSMF1, PTGDR2, PTH, PTPRB, PTTG2, PUS1, RAB40A, RAB6B, RAD23A, RASA3, RGR, RGS6, RHO, RPS28, RUNX2, SARDH, SCN3B, SCNN1D, SEMA3D, SEMA6A, SIPA1L1, SLC14A2, SLC24A2, SLC27A6, SLC2A6,
SLC6A4, SLC7A10, SLC7A7, SLPI, SMAD5-AS1, SMIM2, SPTBN5, STAU1, STXBP5L, SUGP2, TACR1, TAF13, TAS2R14, TAS2R16, TAS2R8, TBX1, TBX5, TEX12, TEX13B, TEX41, TFDP3, THAP9, TIE1, TMEM161A, TMEM186,
TMEM94, TMSB4Y, TNFSF18, TRPC3, TRPM6, TSHZ2, TTTY2, UEVLD, VENTX, VENTXP1, VPS45, VPS54, ZKSCAN8, ZNF221, ZNF257, ZNF362, ZNF407, ZNF43, ZNF440, ZNF549, ZNF614, ZNF674, ZNF682, ZNF701, ZSCAN9

Down-regulated or lower (300):
FZR1, TFDP2, TMEM87A, TNFRSF21, LPCAT4, DPAGT1, DNM1, LRP10, DOLPP1, MRPL49, MAGT1, NCKIPSD, TRBC2, OR6A2, RPL13P5, CCNJ, FKBP4, RPL35, RAB3A, RABL3, TMSB10, CFAP70, ACTG2, RPRD2, PIK3R4,
RRP8, MRPL13, COL4A6, VCPKMT, PSMD9, PMM2, RAB3D, PGK2, SLC7A5, TUFM, PGGT1B, TMEM185B, RNPEPL1, APOL2, SIRAL2, AP1G2, MIA2, ARCN1, CIAO3, ZNF468, SKP1, HCP5, DTX2, RMND5B, R3HDM4,
MFAP2, RNF128, DBH, CERS2, TTC28, PSMB8, TMEM144, SFT2D2, PAPOLG, EDDM3A, SRBD1, KPNA1, THADA, MBNL1, TRMT5, CLPB, GPBP1L1, SEMA6D, REST, TRIM52, JPT2, PDHA1, CNIH3, TRD, NUP98,
MED6, ADH6, ROBO1, PTRH2, PLEKHA1, LOC100129361, DDB1, MKI67, CLN6, TMEM158, HGC6.3, TUBB, C14orf93, ZBTB3, PHTF1, ZNF692, CTNNAL1, FAM76A, RPP38, ARPC1B, PMPCB, FKRP, SNX6, SPATA31C2, SPHK2,
CD40LG, EMD, ZSCAN5A, PLEKHM1, CRLF3, ZEB1, AMBRA1, SF3B3, EEF1E1, SGK1, SREBF2, NDUFS1, RPN1, LPAR6, TMEM134, ATOSB, SNAPC5, SLC25A6, ERCC6L, ZNF212, PDGFRA, SH3BGRL3, SCGB1D2, CLEC2B, XIST,
DDX47, CMAS, CPT2, ZNF484, RPH3AL, HAUS4, BRD7, RHBDD3, B4GALT6, ATP12A, NDUFAF3, GZMM, PLA2G4A, INTS5, SMG5, SLC37A4, SLC38A1, CNOT1, CEBPZ, MRPS33, FBXW2, ZPBP, NRF1, CEP85, RRAS,
TNFRSF1A, SPTAN1, RTN2, COPB2, CENPS, EXOSC2, LSG1, TMF1, VIM, TBCD, NUDT21, SEC61A1, SDHAF1, NDUFA9, TIMP1, SLC19A2, RPS6, CLASP2, CNNM3, KHDRBS1, CCNF, RNF40, SMAGP, ZNF451, UMPS,
ADAM29, CYP11A1, SLCO1B3, ITGA10, DZANK1, EXT2, MGST2, RFX7, TARBP1, ERG28, ADGRV1, SHARPIN, PSRC1, NPTX2, NOSIP, OLFML3, RHEB, CNBP, LPP, TUBA1C, MAP3K14, PPP2R5A, NDUFB7, RAD51AP1, ADM,
CHAD, SUCLG1, PSMB5, DGUOK, FLT3LG, CRYGD, SPEF1, SBNO1, CYB561D2, RPL23, ALG5, PSMC3, SGCE, CDKN1C, PANK4, SGPP1, PSMD7, ATP2C1, GPKOW, AMIGO2, DAG1, ARIH2, MRPL44, SMARCC1, SCGB2A1,
EFHD2, GGA3, SQSTM1, DENND1B, POLR2J4, SLC52A2, SLC38A2, PQBP1, TSKS, XCR1, OPN1SW, COA4, MED8, TKFC, TARBP2, TIMM17A, NME1, RTN4, RGCC, ERCC3, CDC25B, KMT2A, AMDHD2, LMO7, IZUMO4,
RNPS1, CDC37L1, ZDHHC24, ODR4, RMND5A, PEG10, SDF2, TCERG1, ABCB9, ACTMAP, LMO3, SSNA1, MIF, PLD1, S100PBP, SKIC2, TYW1, MALT1, QDPR, SLC44A1, ELOVL1, BRMS1, ABCB8, TBL1X, IGHV5-78,
ZNF609, PLSCR2, CALML4, USP32, RHPN1-AS1, SLC35A5, PXDN, TBC1D10B, RFTN1, CHEK2, DOCK1, PURA, OAZ1, NDUFB5, YEATS2, KPNA3, SDAD1, OAZ3, ATF7IP, SPRY1, SAP30, BMS1, SCFD1, EXOSC7, LRP5L
